# Vipadenant

Organism: Homo sapiens
Source: Enrichr library LINCS L1000 Chem Pert Consensus Sigs
Set type: genes differentially expressed after treatment with a drug or compound
Resource: https://maayanlab.cloud/sigcom-lincs/#/Download

Up-regulated or higher (246):
DES, DCLK1, PTGIS, LRRC15, NRN1, LYST, EDN1, HECA, ARG1, PROCR, PSMB3, SORD, SORBS2, AXL, SCD, SSBP2, YTHDF1, LRIG1, SOWAHC, THBS4, PXDN, CTH, RPS4Y1, DBI, PDZK1IP1,
STXBP6, ADIPOR2, MYL6, RXYLT1, COMP, PPP2R5A, AK1, CXCL1, EPS8, RNF103, SMAD1, AZGP1, HSPA8, PRKCB, CITED1, TPSB2, WIPI2, FN1, UBL3, ACTC1, RHOB, PIEZO1, PTP4A3, REEP1, PON2,
SRPRA, PTP4A2, MMP7, MYO5C, ADA, DBF4, PAK1, TBL1X, PGD, DIXDC1, KIF1B, RORA, ABCC3, GAB2, NPY, CALML5, MELK, EPHA4, MARCO, AGR2, SRPK2, LRRN3, GNG11, HMGN5, KDM3A,
SLC6A14, RNPEP, AUTS2, CRK, PPM1A, IFITM3, MAGED1, PAPOLA, SST, TGFBI, GIMAP6, NPTX2, KPNA2, LGALS3, ASS1, ABCF1, CCN3, REEP5, RHOA, SH3YL1, GNB1, NINJ2, XYLT1, PLOD2, DSE,
HSPG2, FLG, TRIM13, GNA11, PIGB, NOX4, CAPN2, PELI2, CYFIP1, OSER1, STX3, AKR1C1, SLC25A6, MED17, TM7SF2, ZEB2, KCNS3, SDS, FTH1, IKZF1, AKR1C3, MLXIP, GRK5, GALNT1, DEPP1,
S100A4, NRCAM, LTF, GALNT3, CMTM6, YBX3, IARS2, SPP1, RXRA, C1R, PLPP3, CD9, S100A10, RHOBTB3, ADAM9, HP, GDPD5, PFKL, EFEMP1, ASAP3, SPOCK1, ST3GAL5, PLA2G2A, MYO6, SORL1,
ACKR3, DHRS2, PRSS8, CLGN, STK38L, DERA, CHI3L1, CXCR4, HLA-DQB1, TENT5A, PRG4, PHLPP1, CCDC92, SNX7, MMP2, FHIT, ANGPTL2, PDGFC, DHCR7, NPC2, PSAP, FIS1, PYCARD, ADGRA3, ARL6IP5,
ITPR3, TULP4, CREB1, CENPE, PBXIP1, VTCN1, RTN3, REG1A, PLAAT3, DAPK1, PID1, MAGEB2, PPP2R5E, P3H2, KRT7, QKI, SNCA, LGR5, ITGAV, PLEKHO1, ASPN, EPB41L3, ACTB, NFE2L2, CPB1,
STK38, HAMP, RAC1, GPX3, PTPRE, CERK, HSD17B2, NUMA1, NAMPT, UGP2, CTNND1, EML1, TMEM100, NID2, CD99, PLXNA2, PTTG1, TRIB2, ZNF91, CD55, CEBPZ, CCND2, ABL1, NCAM1, TNIK,
PSEN1, RPN2, OPN3, FOXO1, CHAC1, TPSAB1, CUL1, TLK2, CYP1B1, KLK5, MYD88, MBOAT7, LSM5, AHCYL2, RAP2A, PRUNE2, GATA6, USP13, GAS2, GPI, PCBP2

Down-regulated or lower (248):
ABCC4, ABCG2, ADAMTS1, ADAT1, ADGRG6, ADIRF, ADRB2, ANGPT1, AOPEP, APOD, AQP1, AQP3, AREG, ATF3, ATG3, AZIN1, BAG3, BAMBI, BANK1, BEX3, BGN, BHLHE41, BICC1, BMP7, BST2,
CAST, CBR3, CBS, CCL19, CD200, CDKN1B, CDKN2C, CETN3, CFH, CHGB, CHN1, CHRNA3, CHSY1, CIAPIN1, CLIC5, CNOT7, COL15A1, COL3A1, COL6A1, COL6A3, COL9A3, CPT1A, CRABP1, CSNK1A1, CSRP2,
CST1, CSTA, CXCL12, CXCL13, CXCL14, CYP27B1, CYP4B1, DAXX, DCTPP1, DDB2, DDIT4, DHRS9, DOK5, DSP, DUSP3, EBNA1BP2, EDN3, EGFL6, FAIM, FBXL12, FGFR3, FKBP10, FMO1, FXYD2, FZD6,
FZD7, GABPB1, GDF3, GOLGA8H, GOLT1B, GRB7, GREM1, GTPBP8, HEY1, HMGA1, HOXB2, HOXB6, HOXB7, HOXC6, HSBP1, HSPD1, HSPE1, ID2, ID4, IER5, IFI27, IFI35, IFIT1, IGF1, IGF2BP2,
IGFBP4, IGFBP6, IL15, IL1R1, IL1RN, INSL4, IRF8, ISG15, ISG20, KCTD9, KIF5C, KLF10, KLF4, KRT13, KRT14, KRT15, KRT17, KRT5, L1CAM, LAMA5, LAMC2, LAMP3, LAMP5, LMO2, LPAR1,
LPL, LRRFIP1, LTBP1, LY75, LYPLA1, MAGEA3, MAGEA6, MARCKS, MATN2, MCL1, MCUR1, MEAK7, MEIS1, MFHAS1, MGLL, MLF1, MMP1, MMP19, MOXD1, MT1F, MT1H, MT1HL1, MT1X, MX1, MX2,
NEBL, NGRN, NOLC1, NPAS2, NR4A1, NREP, OGA, P2RX5, PCNA, PCOLCE, PCOLCE2, PDLIM2, PDZK1, PEBP1, PITX1, PLAU, PLTP, POGLUT1, POGLUT2, POLE2, PPP1R13B, PRKCQ, PRNP, PRPF4, PRSS21,
PTCH1, PTGDS, PTHLH, PTPN3, RAB40B, RCAN1, RELN, RGS5, RHCG, RND3, RSAD2, SCGB1D2, SCGB2A1, SCGB2A2, SCPEP1, SCUBE2, SCYL2, SEC62, SELENOP, SEMA5A, SERPINB2, SERPINB5, SGCE, SHC1, SIK1,
SLC1A4, SLC25A46, SLC39A4, SLC39A8, SLIRP, SMAD3, SNAI2, SORBS3, SPINK2, SPINK5, SPON2, SPRR1B, SPRR3, SRGN, ST6GALNAC2, STOM, SYT1, TBX3, TF, THBS1, THBS2, TMEM176B, TMPRSS3, TNC, TNFRSF10B,
TP63, TPBG, TRAF1, TRAF4, TRIM29, TSPAN1, TSPAN3, TUBB2A, TXN, UPK1B, UTP14A, VEGFA, VSNL1, WFDC1, WSB1, XAF1, XPO7, ZBED2, ZNF185, ZNF274, ZNF395, ZNF532, ZSCAN18
